Organism: Homo sapiens
Source: Enrichr library LINCS L1000 Chem Pert
Set type: genes differentially expressed after treatment with a drug or compound
Resource: https://clue.io/

Up-regulated or higher (80):
ITGB5, CYLD, NR2F6, ITGB6, COL11A2, MTCL1, EP300, AK2, CRTC3, CRY2, HSPH1, LOXL1, ANK2, OGFOD2, DNPH1, PTK2B, IGFBP2, DPY19L2P2, ERGIC3, CDC42EP1, BAX, SH3BP5, APBB2, BNC2, CXCR1,
ALDOB, MMP1, ITGB3, GPC1, ADH5, CLN8, DOCK6, KNOP1, CEP97, IGFBP1, GRTP1, CASKIN2, DYRK2, CLN3, ZNF586, MBNL1, CDHR1, RGS2, CACFD1, TOMM70, TMEM8B, ANKRD12, CLDN7, NPBWR2, HSP90B1,
PHGDH, CEP135, DICER1, BCLAF1, PKLR, ASRGL1, EDEM2, OTOF, HEMK1, MELK, SLC27A3, PNLIPRP2, ASB4, AMZ2, TMEM258, CD81, PCLAF, EPS8, NREP, DMAC2, ERLIN1, ANXA2P1, SYNGR3, RBMS1, EXOSC5,
MBNL2, ADAM11, UBQLN2, IGHM, FMO2

Down-regulated or lower (43):
ABR, AGPAT1, ANO10, AOX1, APLNR, ARHGDIA, CALU, CD63, DARS1, DAXX, ECPAS, EXTL1, EYA2, FYN, GAL, GRM5, H2BC8, IFFO1, ITCH, ITGA2B, KAT8, KAZALD1, KIAA0509, KLHL22, LSM14A,
NAP1L1, NPR2, NRXN2, OPLAH, PPID, PSD4, RAB11FIP2, SYNRG, TAF6, TGFBR2, TMEM161A, TRAPPC3, XPO7, ZNF783, ZNF821, ZNHIT2, ZNHIT6, ZSCAN12

Gene list: CPC006 A673 6H-15-deoxy-?12,14-prostaglandin j2-10.0
